Organism: Homo sapiens
Source: Enrichr library L1000 Kinase and GPCR Perturbations
Set type: genes differentially expressed after knockdown, knockout, mutation or overexpression of the named gene
Resource: https://clue.io/

Up-regulated or higher (300):
PABPN1, TLX2, AZGP1P1, DNASE1, DUX4L8, ZNF335, H1-10, RALBP1, COL8A2, IFT27, CCDC69, RXFP3, SCAND2P, SCN10A, CALD1, RPS4X, BRF2, BAIAP2, LAMC2, NFS1, PAX7, TSNAXIP1, MCCC1, TSKS, TOGARAM1,
FGF8, ETV3, PPP6R2, COPZ2, ELN, CSHL1, RBM12B-AS1, SLC49A3, FGFR1, CCDC92, HTR4, NPPA, CTSL, PLEKHO2, PDE6G, RGS6, CRIP2, METTL25B, RNF121, CYP2U1, DNAH9, OGFR, VIL1, SLC34A2, MS4A2,
MYO1C, SBF1, MROH7, WNT1, TPT1, WNT3, CTNNA3, DAPP1, FAM106A, ETV4, CNOT4, HGD, DELEC1, EIF3H, USP34, TULP2, NMT1, APC2, SIX5, TRIM62, JPH2, P4HA2, IDH3B, FGF22, BORCS8,
NR5A2, HECA, GSN-AS1, RAP1GAP, AIP, DLX2, KCNG2, SRD5A2, AHDC1, CIC, DNAAF8, SMOX, SNAI1, RNF170, ENTPD2, SMG5, CSNK1G1, MCOLN1, GJC2, IGF2BP2, RPL23A, TINF2, MUC1, PTGER1, MTMR14,
DKFZP434A062, GNL3L, INHBA, GSK3A, ST20, NPIPB3, CYBC1, OR7C1, LTBP4, ABCA11P, ETV2, CAPN10, RALA, IL9, LOC100131532, TBC1D9B, NPAS1, SLC38A7, NECTIN1, PNLIPRP2, KDM8, GMPPA, LOC100506162, HDAC11, GON4L,
OPRD1, ABCB9, LIMS2, HLA-A, HSPA9, CUZD1, PGM5, YJU2B, PMF1, UBQLN3, CFAP74, TENM4, FSCN2, ROBO4, PSMC4, PLA2G6, SMCP, SEC14L4, TCL6, ZFP37, TNFRSF4, SEC31A, EDEM2, DNAH2, ADPRM,
AMN, JAM3, CDK5RAP1, MAPK3, SPMAP2, FOXH1, CLUL1, NR5A1, TAS2R7, SULT1A1, CCDC82, RBMXL2, MUC13, RNF24, VGLL4, CACNA1B, GNRH2, GUCA1A, HLA-G, H3C7, CHAT, KDM4A, EPHA3, KLHL25, CFAP410,
RELB, SLC24A2, ABCC3, EVX1, HTR3A, YJU2, DISC1, SLC2A4, RANBP10, OSBP, OSGIN1, MTOR, CD7, PANK2, CBFA2T2, PPY2P, HCG9, CCDC177, SCAND1, H3-4, OPRL1, SPG21, EML3, ADARB1, ZNF112,
DZIP1, RGSL1, HGSNAT, BCL2L14, CHRNG, DTNB, SLC6A13, GTF2E1, CDH18, PRMT8, LENEP, SNCB, KRT81, APOL5, HDC, NR4A1, ZIC4, NPAP1, VSX1, HCG4, LINC01963, GPR52, TMEM222, GNL2, S100G,
TPP2, P2RY4, GADD45A, HMGCL, NEUROG3, ASMTL, ZER1, PPIL6, MFGE8, POMT2, POMGNT1, KRABD4, WSCD2, OR3A2, SPEF1, CSH2, SSTR5, C22orf46P, PCDHGA3, PTPN2, STARD3, ATP6V0D1, AKR1C2, SYN1, NCR2,
COPS7B, ARC, CAMTA2, WDR19, IGHA1, ITPA, LPAL2, TOB2, MAP4K2, PIGR, NTN1, NTNG1, NCALD, KIR2DL3, PLXND1, IBA57, CD28, GPER1, YIPF2, ELF3, WDR4, AIRE, IL12RB2, DNAJC4, ELOVL5,
GPR153, LPCAT3, MRTFA, PDE6A, DDX27, TXNL1, VPS16, TRAPPC14, USE1, ALPG, PHKG1, RIN1, CARF, SHH, THAP3, JAK3, RPL13P5, WBP1L, LMX1B, THBS3, LOC79999, KHDRBS1, COX6A1, HNF1A, MRPS12

Down-regulated or lower (300):
FAM204A, HDAC3, SF3B1, DLAT, MADCAM1, PCNX1, GOLGA6A, CDC45, ADAM17, TWF1, PAFAH1B1, PYHIN1, NUP50, GLMN, ASF1A, ZCCHC2, RRP1B, CEP85, ATXN2, TJP3, RNASEH2B, METAP2, PALB2, TRMT9B, DLGAP2,
IQCH, PFDN4, QRICH1, UBP1, PCLO, COMMD4, SMC3, GEMIN8, NUP85, DNAJC11, NEK2, XBP1, DIAPH3, SRPRA, HLA-DRB1, SUMO1, MCM10, CENPN, UNC93A, ELOA, DTL, PTP4A2, EXOSC2, EPB41L2, SH2D3C,
IRGC, PAX6, DUSP7, CHRNB3, CDC6, ABCD2, EMC8, RNASEH2A, BACE2, CNDP2, TFEB, OR2B6, TPK1, EMC1, POU2F3, LOC100130741, RPRD1A, ZNF639, PUM3, DDX3X, USP1, CYP1A2, KCNJ1, MAP2K3, RFC5,
APPBP2, R3HCC1, SMAD1, TDRD1, XPNPEP1, RABIF, HIRIP3, JADE1, SLC35F2, CD44, COPS2, RFC2, DHFR, MYO5A, OGFRL1, SPATS2L, VIP, RPL9, C11orf68, YOD1, LCOR, CYLC1, KDM4D, PKN2, SPAG5,
SPTLC3, ADAM18, HSD17B10, RRH, MAP7D3, CDKAL1, ATP6V0E1, POGZ, ACSL6, MRPS2, STK32B, CARM1, RCAN3, RBMS3, BMP4, KLHL26, KPNA1, PBX2, PSORS1C1, GINS3, MAPT, SIGMAR1, UBA5, GART, SRD5A3,
MRS2, KRT83, WDR33, TRAPPC4, SETD4, ELK4, ABRAXAS2, NUP160, GNA13, LOC100130331, ELOVL6, RPS27, YEATS4, TMEM248, NCK1, MBD2, DNAJC8, ASF1B, VARS1, LGALS13, SHCBP1L, DDX28, CAMSAP1, GNAS, ARL5A,
DUS4L, CARD8, GYPE, JAG2, FUBP1, REG1CP, TSR3, VPS13D, GGA2, HERC1, HOXB3, NSD2, CAMTA1, TSPAN32, MCF2, EEF1E1, RBM12, SLC35A1, SAMM50, RBM4, USP2, FOSL1, OR7C2, MPHOSPH9, BMP2K,
SENP5, GRK4, DNTTIP2, ACTL7A, INSL6, RIF1, OR1D2, TIA1, OTULINL, GEMIN4, LOC730227, SLC9A6, POLE, EXO1, ATP13A2, NRP1, UBE2N, TRAF3IP3, TTC12, SLC24A1, KIR2DL2, GH2, TMEM50A, NRG2, IPPK,
RASGRF1, MYBL2, MBIP, RBL1, MAPK13, PTGDR, MYCBP, PPM1D, HSF2, NEMP1, ANKS1B, ADNP2, CLIC4, GABRG3, UMPS, LOC100129648, KPNA4, H2AJ, CDC42, MPP1, UBTF, PSMD5, PRKCSH, PIGO, GREB1,
HTR6, STMN1, ATMIN, TRIM28, RNASEH1, MRPL17, RPS18, PPP1R2C, PPP2R2B, LATS1, MCTP2, FASLG, POLR1G, DNASE1L1, WNT8B, RFXAP, TUBA1C, MAGEB4, PRP4K, FIRRM, KMT5A, GSG1, EFHD2, FBN1, RNGTT,
SHANK2, FBXO9, OLAH, FXR1, RPL30, TCERG1, ANAPC13, PRRC2A, SCNN1B, HACD3, SIRPB1, CPA4, AMOT, PDE3A, SAFB, TAP2, RAB1B, TMED2, GRPEL1, CGRRF1, NCAPH, CEP131, GABRA3, HMGB3P1, COQ10B,
GRK6, XPA, DMD, CNGB3, TSPAN2, RELN, BTBD7, BPNT1, KRTAP4-7, ADAM5, FASTKD2, CYB561, RB1, TSBP1, HMGN3, USP39, FSCN3, CCT7, TLE1, KIF2C, TMPO, PGK2, USP14, RPL7A, JADE2

Set: CSNK1G2 knockdown 96h HT29
